Organism: Homo sapiens
Source: Enrichr library RNA-Seq Disease Gene and Drug Signatures from GEO
Set type: genes differentially expressed between conditions of a GEO RNA-seq study
Resource: http://www.ncbi.nlm.nih.gov/geo/

Up-regulated or higher (498):
ACSL1, ACTN1, ADAM10, ADAMTS14, ADAMTSL4, ADGRE2, ADIPOR1, ADM, ADORA2A, AK4, AKR1B1, ALOX5AP, AMPD3, ANPEP, ANTXR2, ANXA1, ANXA5, APP, AQP9, ARAP1, ARF4, ARFGAP3, ARHGAP31, ARID5A, ARL6IP1,
ARL6IP5, ARLN, ARPC2, ARPC5, ARRB2, ARRDC4, ASAP1, ATF5, ATOSB, ATP13A3, ATP2A3, ATP2C1, ATP6V1H, AZIN1, B2M, B4GALT1, BCL2A1, BCL3, BCL6, BEST1, BHLHE40, BHLHE41, BNIP3, BTG1, BTG2,
C1orf122, C1QTNF1, C3AR1, C5AR1, CA12, CALM1, CASP4, CCL13, CCL18, CCL2, CCL20, CCL22, CCL3, CCL3L3, CCL4, CCL4L2, CCL5, CCL7, CCL8, CCND3, CCNI, CCPG1, CD14, CD163, CD226,
CD300C, CD300E, CD40, CD44, CD48, CD53, CD55, CD63, CD82, CD86, CDC37, CDK5RAP2, CEBPB, CES1, CFLAR, CHI3L1, CHMP5, CHST11, CISH, CITED2, CKAP4, CKB, CLEC12A, CLEC2B, CLEC4A,
CLEC4E, CLEC5A, CNIH4, COL6A2, COLEC12, COXFA4L3, CREBL2, CREG1, CREM, CRISPLD2, CSF1, CSF2RA, CSGALNACT2, CSTA, CTDSP1, CTDSP2, CTSB, CTSC, CTSH, CTSL, CXCL1, CXCL16, CXCL2, CXCL3, CXCL6,
CXCL8, CYB5R3, CYBB, CYP1B1, CYP27B1, CYTH4, CYTIP, DCPH1, DDIT4, DDX5, DENND3, DENND5A, DMXL2, DNAJB6, DNAJC3, DPYD, DSE, DUSP1, DUSP4, DUSP6, EHD1, EIF1, ELL2, EMILIN1, EMILIN2,
EML4, ENO2, EPB41L3, ETS2, FAM124A, FCAR, FCER1G, FCGR2A, FCGR2B, FMNL1, FOSL2, FTH1, FURIN, G0S2, GABARAPL1, GAPDH, GCH1, GK, GLA, GLIPR2, GLRX, GLUL, GNA15, GNG10, GPR68,
GPR84, GPSM3, GRAMD1A, GREM1, GRINA, GSAP, GSTO1, H3-3A, H3-3B, HBEGF, HCK, HIF1A, HIP1, HK2, HLX, HS3ST3B1, HSP90B1, HSPA5, HSPA6, ICAM1, IDO1, IER3, IER5, IFNAR1, IFNGR1,
IFNGR2, IGSF6, IL10RA, IL10RB, IL13RA1, IL1A, IL1B, IL1RN, IL2RA, IL2RG, IL3RA, IL4I1, IL4R, IL7R, ILK, INHBA, IRAK3, IRF2BP2, IRF7, IRF9, ITGA5, ITGAV, ITGAX, ITGB1, ITGB3,
IVNS1ABP, JAML, KMO, KYNU, LAT, LCP1, LCP2, LILRA3, LILRB1, LILRB2, LILRB3, LILRB4, LIMK2, LITAF, LPXN, LRP10, LRP12, LRRK2, LYN, LYZ, MAF, MAP1LC3A, MAP2K3, MARCKS, MARCKSL1,
MCEMP1, MCL1, MEI1, MERTK, METRNL, METTL9, MINK1, MKNK1, MMP1, MMP14, MMP19, MMP7, MMP8, MMP9, MPZL1, MRC1, MRPS6, MS4A14, MS4A7, MSANTD3, MSC, MT-CO1, MT-ND6, MT1E, MT1G,
MT1H, MT2A, MTF1, MTND4P12, MTRNR2L1, MTRNR2L10, MTRNR2L12, MTRNR2L4, MTRNR2L6, MTRNR2L8, MVP, MXD1, MYL12A, MYL6, MYO1G, N4BP1, NAMPT, NAMPTP1, NCEH1, NCF1, NCF2, NCOA4, NDP, NDRG1, NDRG2,
NDUFV2, NECTIN2, NFE2L2, NFKB2, NFKBIA, NFKBIE, NIBAN2, NINJ1, NLRP3, NOTCH3, NPTN, NR1H3, NR3C1, NRP1, NT5E, NUMB, NUS1, OLR1, OPTN, OS9, OSM, P4HA1, PCK2, PCNX1, PDE4A,
PDE4B, PDE4DIP, PDLIM7, PDPN, PFKFB3, PGD, PGK1, PHLDA1, PID1, PILRA, PIM3, PKM, PLA2G7, PLAU, PLAUR, PLEKHO1, PLIN3, PLK3, PLP2, PLSCR1, PMP22, PNKD, PNP, PNPLA6, PNRC1,
PPARD, PPBP, PPIF, PPP1R15A, PPP1R18, PROCR, PSMA6, PSTPIP2, PTAFR, PTGS2, PTPN1, PTPN12, PTPRE, QPCT, QSOX1, RAB13, RAC2, RAI14, RALA, RAP1B, RCAN1, RELB, RGS16, RHBDD2, RHOC,
RHOQ, RHOU, RILPL2, RIT1, RNASE6, RNF13, RNF144B, RNF149, RNF19B, RP11-159J3, RP11-325O24, RPL9, RPS6KA1, RRAS, RUNX1, S100A10, S100A11, S100A8, S100A9, S100B, SAMSN1, SAT1, SBNO2, SCARF1, SCG5,
SDC2, SDC4, SDCBP, SEMA4B, SEMA6B, SERINC1, SERPINA1, SERPINB2, SERPINE1, SESN2, SH3BP5, SH3PXD2B, SHKBP1, SIPA1L1, SIRPA, SLAMF8, SLC11A1, SLC15A3, SLC16A10, SLC16A3, SLC2A3, SLC2A6, SLC31A2, SLC39A8, SLC3A2,
SLC41A2, SLC43A2, SLC49A4, SLC5A3, SLC7A11, SMOX, SNX10, SOCS3, SOD2, SPHK1, SPI1, SPINT2, SPP1, SPPL2A, SPRED1, SPTAN1, SQOR, SRC, SRGN, SRXN1, ST3GAL1, ST3GAL2, STOM, SUSD6, TANK,
TCIRG1, TDP2, TGM2, THEMIS2, TIMP1, TLR2, TM4SF1, TMBIM1, TMEM132A, TMEM50A, TNFAIP2, TNFAIP3, TNFAIP6, TNFSF13, TNIK, TNIP1, TNIP3, TP53INP2, TPI1, TPM4, TPST1, TPT1, TRAF1, TREM1, TSC22D1,
TXN, TXNIP, TXNRD1, UBE2D1, UBE2D3, UCP2, UGP2, UPP1, UXS1, VASP, VCAN, VDR, VEGFA, VMP1, VPS37C, VWA8, WBP2, WNT5A, WTAP, ZC3H12A, ZFP36L1, ZNF385A, ZSWIM4

Down-regulated or lower (497):
FUS, ADAM8, DHCR24, EEF1D, RPS13, HSPA9, VAMP8, RPL13A, EEF1A1, RNF130, PTMA, SYNGR2, EMP3, ADA2, RPS2, CCT5, FUCA1, SORL1, LAP3, KCNAB2, CD74, APEX1, PSAP, RHOA, FXYD5,
RPS15, FASN, SMC1A, ITGB5, SND1, TACC3, SERBP1, OAZ1, RPS6, CD36, HSPD1, RPS11, TPD52L2, RPL24, ABHD12, RPL35A, ASPH, ATP1A1, TGFB1, APLP2, PFN1, NDUFV1, PLEC, XRCC6, SLC12A7,
THBD, SSRP1, MAT2A, PDXK, PRKDC, CFL1, FAU, ERP29, CLTA, MCM3, CD9, ARPC4, IL1R2, POLR2E, HK3, TBC1D9B, ADAP2, IDH1, CAPG, RPL36A, GTF2I, GNS, IFIT1, CORO1A, NFAM1,
ZYX, ATP5F1E, TSPO, TTYH3, AP2M1, SLC16A1, CD151, RPL29, HLA-E, CNDP2, C1QA, TMEM123, SIPA1, VIM, CLTC, FLNA, EIF3B, LGALS9, HMGB1, HNRNPC, RPL26, STAT1, RPL7, HNRNPK, EIF3K,
ALDOA, RCC2, MCM4, LTBP2, SRSF1, ATP6V0D1, SRSF2, MSR1, RPL37A, TAGLN2, RPL13, IFITM3, GADD45GIP1, COTL1, ARL6IP4, PCNA, RPL5, DYNC1H1, VSIG4, RPL27A, HNRNPF, PGAM1, HLA-DPB1, ADAM15, RPLP1,
MX2, BSG, IRAK1, MAFB, CARD9, UBXN11, YWHAG, HMGN2, CTSD, LHFPL2, RPSA, MPEG1, IMPDH1, NACA, LTA4H, LSP1, ENO1, SLC25A5, SRM, CAMK1, NOP56, UBA52, HK1, FCGRT, SLCO2B1,
TKT, RNF213, GPX1, MFSD1, EIF4A1, C1QC, LGMN, STEAP3, ACTG1, MX1, GAL3ST4, GNAI2, GANAB, CAPZB, RPS28, RPL36, RAB5C, PIK3AP1, RPS8, HLA-DRB1, ATP5F1A, NPC2, PLXND1, SLC43A3, LY6E,
MT-ND4, HMOX1, RPL14, DNMT1, PRPF8, SLC25A6, APOE, RPL35, COLGALT1, CALM2, IFIT3, TRPM2, MCM6, RPL10, ATP5MC2, RPL15, DAB2, TRIM28, DPP7, MPP1, EIF3C, TMEM119, IDH2, SRRM2, ARHGAP4,
MTND2P28, GLUD1, HLA-A, TNFRSF11A, GRK2, EIF5B, PDIA6, RPS4X, RPL8, DOCK2, ANKH, SLC37A2, RPL9P8, DDX39B, TUBGCP2, MAN2B1, TYROBP, YBX1, IFI30, COX5A, HEXB, AP2A2, APOC1, SLC25A3, MT-ND1,
PPP1R14B, CD81, RPL10A, MYO9B, RPL27, PABPC1, TUFM, MT-ND5, FADS2, RPL17, MCM7, MAZ, WDR11, ARHGDIB, ISG15, CSF1R, NASP, RNH1, LMNA, PEBP1, TUBA1A, MLEC, RPS17, TSPAN4, HNRNPH1,
RPS20, SAMHD1, EEF2, MT-ATP6, IFI6, GRB2, ITGB2, ATP5MC3, EIF5A, RPS15A, RPS26, LIPA, CD68, RPS29, S100A6, PPIB, TUBB4B, PLCB2, LGALS3, BLVRB, RPS21, ASAH1, PLEKHO2, MT-CYB, ADAR,
RPS19, PTBP1, HLA-DPA1, SIGLEC1, GPI, KPNB1, BLTP2, TUBA1C, RPS16, EEF1B2, NONO, SH3KBP1, ADORA3, ABHD2, COMT, FABP5, HSP90AA1, RPL34, TUBA1B, CS, FCN1, MMP2, GSTP1, MYH9, RPL22,
RPL28, HNRNPA1, PLXNB2, TMEM109, HDLBP, RPL6, AHNAK, CSK, ADAMDEC1, NPM1, PPIA, TIMP2, MRC2, TREM2, SELENOP, VAT1, CCT6A, S100A4, SCD, RXRA, HTRA1, ABI3, YWHAH, TLN1, ME2,
C3, HM13, AKR1A1, AIF1, PARP1, EPHB2, DDX3X, HSPA8, GNAS, CD99, HNRNPAB, TPM3, CST3, UNC93B1, FPR3, CCT3, ARHGDIA, OAS2, ALDH2, PLTP, LAPTM5, FTL, SERF2, RACK1, RPL7A,
RPL11, H2AZ1, AP2S1, PRDX1, RPL18, RPL4, RPS5, PAICS, NCF4, SEC61A1, CANX, LDHB, TUBB, PRNP, SH3BGRL3, GPX4, NCLN, RPL37, PPT1, RPL30, ACTB, GAS7, SLC7A8, PARK7, RPN2,
RPL3, NCOR2, LAMP1, RPS27A, RPS9, CALR, RPL21, RPL18A, SCARB2, MT-CO2, HMGA1, EIF4G2, RPL41, SCAMP2, VASH1, CCT7, RANGAP1, RPS10, RPS12, GRN, TPCN1, KCTD12, PIEZO1, PHB1, ATP5F1B,
MT-CO3, GALM, RPL12, TGFBI, GAA, OAS3, CYFIP1, INPP5D, RPS7, LGALS1, LRP1, GRAMD4, TMBIM6, RAPGEF1, COX4I1, LGALS3BP, NAGK, ANXA2, BST2, RPLP2, RPS18, HNRNPU, NME2, CSDE1, PA2G4,
ARPC1B, RPL38, EIF4G1, ENG, CD84, ILF3, IGF2R, MSN, RNASE1, AHCY, NISCH, RPLP0, RGL1, AP1B1, PEA15, NCKAP1L, MT-ND2, POLD2, HLA-DRB5, DDB1, FCGR3A, ADCY7, CALM3, TXNDC5, AL513122,
RPS25, NUCLEOLIN, GM2A, RPS14, TMSB4X, MYOF, EEF1G, STAB1, RAN, HLA-DRA, RPL32, RPS23, KIAA0930, SIGLEC10, HNRNPA2B1, RPL19, PFKL, RPS24, RPS3, HSP90AB1, JUP, MACROH2A1, CCND1, RPL23A, FSCN1,
CYBA, RPS3A, MCM5, SNRNP70, RPL31, NME1, ACP5, CORO1C, SET, IMPDH2, HNRNPA3, ZMIZ1, CD4, EIF3CL, RSAD2, GPNMB, LASP1, FADS1, RPL23, EIF3A, MKI67, CTSZ

Gene list: Mycobacterium tuberculosis (MTB) H37Rv Macrophage 18hr GSE67427
Study: GSE67427
